Gene set: CPC013 PC3 6H-BRD-K41925105-10.0
Species: Homo sapiens
Database: Enrichr library LINCS L1000 Chem Pert
Set type: genes differentially expressed after treatment with a drug or compound
Resource: https://clue.io/

Up-regulated or higher (78):
UBQLN2 ATP6V1E1 EMC7 HNF4G CLEC16A ADH5 ARHGAP28 GRIK1 CEP85 HOMER2 CACNG4 CACNG5 BSPRY CCND1 CDK13 PHKB FOXC2 GPR22 PTK2B HSPH1 FAIM HEMK1 POLG2 PPFIBP2 PRCP
AQP1 FAM149B1 C5 SMNDC1 AP2S1 AK2 ESR1 IGHM CEP72 DGCR11 CCDC59 EN1 GPR107 UBE2C ENTREP3 PPIA GABRB3 ZNF586 NOS3 DICER1 ELF5 KIF18B MELK ARID5B MNAT1
NREP KIAA0753 AMDHD2 TMEM97 CASKIN2 APOE JUN AURKA IPO9 CLDN7 RITA1 PIP4K2C PLEKHH3 SMC1A CCL25 CEP104 ATP1A1 PKLR SLC27A3 ISYNA1 HSP90B1 DSG2 TAF4 IGF1R PHGDH
DTL C11orf71 COPZ2

Down-regulated or lower (30):
AKAP8, AKIRIN2-AS1, AKR1A1, ALPL, ANO10, B2M, B4GALT1, BCAT1, CACNB1, CCDC33, CCDC40, CD68, CENPM, COLGALT2, COPB2, COX5A, CSN2, DCAF6, DDX3X, EGFR, FUT9, GFAP, GZMK, ITGA2B, MAPKAPK2,
NUS1P3, OPLAH, RECK, RSRP1, YRDC
